# BRD-K13662825_dinaciclib_HT29_24_h_0.04_um

Organism: Homo sapiens
Source: Harmonizome dataset LINCS L1000 CMAP Signatures of Differentially Expressed Genes for Small Molecules
Set type: small molecule perturbation
Association: gene-small molecule associations by differential expression of gene following small molecule perturbation
Measurement: gene expression by L1000 assay

Increased expression (117):
DMD HACD1 ENO2 C1orf54 RBP1 ZDHHC11 POSTN ECM1 TMSB15A ADCY1 NDUFB2 CSRP2 HGF ALDH5A1 ZNF331 RETREG1 TM7SF2 NUPR1 SOCS3 HLA-DQA1 PCOLCE2 IFITM1 GUCY1B1 LOX GPNMB
NIBAN1 TTC3 APOA2 ANKRD36B MAP4K4 RPS5 NR4A2 TFPI2 ATF3 PCP4 EGR1 EGFL6 SAT1 MEF2C PSPH SNX10 FOS CD3D CCN2 YPEL5 FRY NTS DUSP1 TIMM22 MXRA7
TNNT1 FOSB ITGA7 KCNJ16 FOLR1 DST MAPKAPK5 STC2 MMP9 MXI1 IRX5 HBE1 GADD45B NR4A1 DUSP22 ISG15 VWA5A PIK3R1 GPX3 SVIL COL4A5 ID4 PGGHG SALL1 MPPE1
ITPR1 HSPB8 SNHG32 1060P11.3 TCF4 NR3C1 LGALS3 TUBA1A TSPAN7 TNC RPL31 TRA2A SRPX CLEC2B CD69 OBSL1 NME4 RCAN1 WFDC2 MSX1 TCEAL9 CD9 PPFIBP1 CTSV ASPN
IER3 ZSCAN18 MT1F ZNF274 PDLIM3 LTBP1 BCHE CHI3L1 CKB SH3BGR SLC2A3 NR4A3 JUN STC1 SMYD3 WSB1 ID2

Decreased expression (86):
- KRT14 (keratin 14)
- FBL (fibrillarin rRNA 2'-O-methyltransferase)
- POU2AF1 (POU class 2 homeobox associating factor 1)
- ATP1B1 (ATPase Na+/K+ transporting subunit beta 1)
- SDC4 (syndecan 4)
- MKI67 (marker of proliferation Ki-67)
- PIP4K2B (phosphatidylinositol-5-phosphate 4-kinase type 2 beta)
- MKNK2 (MAPK interacting serine/threonine kinase 2)
- PTBP1 (polypyrimidine tract binding protein 1)
- IGFBP4 (insulin like growth factor binding protein 4)
- SOX9 (SRY-box transcription factor 9)
- TRIM29 (tripartite motif containing 29)
- SERPINB5 (serpin family B member 5)
- IVNS1ABP (influenza virus NS1A binding protein)
- SPRR1A (small proline rich protein 1A)
- S100A7 (S100 calcium binding protein A7)
- TYMS (thymidylate synthetase)
- KRT23 (keratin 23)
- NOP56 (NOP56 ribonucleoprotein)
- NUP62 (nucleoporin 62)
- DKK1 (dickkopf Wnt signaling pathway inhibitor 1)
- RNPS1 (RNA binding protein with serine rich domain 1)
- OPN3 (opsin 3)
- PCNA (proliferating cell nuclear antigen)
- NOC3L (NOC3 like DNA replication regulator)
- CEACAM1 (CEA cell adhesion molecule 1)
- KLF5 (KLF transcription factor 5)
- TP53 (tumor protein p53)
- RAE1 (ribonucleic acid export 1)
- TIMM9 (translocase of inner mitochondrial membrane 9)
- VPS28 (VPS28 subunit of ESCRT-I)
- ERBB2 (erb-b2 receptor tyrosine kinase 2)
- CLTC (clathrin heavy chain)
- JCHAIN (joining chain of multimeric IgA and IgM)
- HMGCS1 (3-hydroxy-3-methylglutaryl-CoA synthase 1)
- GPX2 (glutathione peroxidase 2)
- CDC20 (cell division cycle 20)
- GCH1 (GTP cyclohydrolase 1)
- XPO7 (exportin 7)
- HMGCS2 (3-hydroxy-3-methylglutaryl-CoA synthase 2)
- S100A2 (S100 calcium binding protein A2)
- CEACAM5 (CEA cell adhesion molecule 5)
- PUF60 (poly(U) binding splicing factor 60)
- MALL (mal, T cell differentiation protein like)
- XBP1 (X-box binding protein 1)
- SPINK1 (serine peptidase inhibitor Kazal type 1)
- CD24 (CD24 molecule)
- HOXA10 (homeobox A10)
- PPP3CA (protein phosphatase 3 catalytic subunit alpha)
- FXYD3 (FXYD domain containing ion transport regulator 3)
- CDC42EP3 (CDC42 effector protein 3)
- UBE2I (ubiquitin conjugating enzyme E2 I)
- MARCKS (myristoylated alanine rich protein kinase C substrate)
- SNRNP40 (small nuclear ribonucleoprotein U5 subunit 40)
- PDS5B (PDS5 cohesin associated factor B)
- KLK6 (kallikrein related peptidase 6)
- SMAD3 (SMAD family member 3)
- PLK1 (polo like kinase 1)
- HSPA8 (heat shock protein family A (Hsp70) member 8)
- S100P (S100 calcium binding protein P)
- EIF5 (eukaryotic translation initiation factor 5)
- LTF (lactotransferrin)
- BLCAP (BLCAP apoptosis inducing factor)
- TPBG (trophoblast glycoprotein)
- FERMT1 (FERM domain containing kindlin 1)
- LASP1 (LIM and SH3 protein 1)
- SFN (stratifin)
- HNRNPU (heterogeneous nuclear ribonucleoprotein U)
- DPYD (dihydropyrimidine dehydrogenase)
- TXLNA (taxilin alpha)
- TAGLN2 (transgelin 2)
- TM9SF3 (transmembrane 9 superfamily member 3)
- S100A9 (S100 calcium binding protein A9)
- HPGD (15-hydroxyprostaglandin dehydrogenase)
- CEACAM7 (CEA cell adhesion molecule 7)
- SUPV3L1 (Suv3 like RNA helicase)
- DCK (deoxycytidine kinase)
- AKR1B10 (aldo-keto reductase family 1 member B10)
- CCNA2 (cyclin A2)
- PSMG1 (proteasome assembly chaperone 1)
- HSD17B2 (hydroxysteroid 17-beta dehydrogenase 2)
- SUV39H1 (SUV39H1 histone lysine methyltransferase)
- SRSF1 (serine and arginine rich splicing factor 1)
- IGHM (immunoglobulin heavy constant mu)
- TBC1D4 (TBC1 domain family member 4)
- TLE1 (TLE family member 1, transcriptional corepressor)
